Set: BRD-K85606544_neratinib_HCC515_24_h_1.11_um
Species: Homo sapiens
Database: Harmonizome dataset LINCS L1000 CMAP Signatures of Differentially Expressed Genes for Small Molecules
Set type: small molecule perturbation
Association: gene-small molecule associations by differential expression of gene following small molecule perturbation
Measurement: gene expression by L1000 assay

Increased expression (85):
- APBB2 (amyloid beta precursor protein binding family B member 2)
- EPHX1 (epoxide hydrolase 1)
- ATF3 (activating transcription factor 3)
- IGKV1-5 (immunoglobulin kappa variable 1-5)
- EPB41L4B (erythrocyte membrane protein band 4.1 like 4B)
- ERBB4 (erb-b2 receptor tyrosine kinase 4)
- NUPR1 (nuclear protein 1, transcriptional regulator)
- P4HA2 (prolyl 4-hydroxylase subunit alpha 2)
- TCTA (T cell leukemia translocation altered)
- H2AC6 (H2A clustered histone 6)
- TRAK2 (trafficking kinesin protein 2)
- KRT19 (keratin 19)
- 1060P11.3
- XPOT (exportin for tRNA)
- MAOA (monoamine oxidase A)
- RHOB (ras homolog family member B)
- GARS1 (glycyl-tRNA synthetase 1)
- ALOX5AP (arachidonate 5-lipoxygenase activating protein)
- CFD (complement factor D)
- KLF6 (KLF transcription factor 6)
- AARS1 (alanyl-tRNA synthetase 1)
- KAT6B (lysine acetyltransferase 6B)
- NQO1 (NAD(P)H quinone dehydrogenase 1)
- MTSS1 (MTSS I-BAR domain containing 1)
- DDIT3 (DNA damage inducible transcript 3)
- TSC22D3 (TSC22 domain family member 3)
- LAMP2 (lysosome associated membrane protein 2)
- CLIC4 (CLIC family member 4)
- MAP1B (microtubule associated protein 1B)
- ABAT (4-aminobutyrate aminotransferase)
- LCN2 (lipocalin 2)
- ASS1 (argininosuccinate synthase 1)
- RUNX1T1 (RUNX1 partner transcriptional co-repressor 1)
- CD163 (CD163 molecule)
- DIAPH2 (diaphanous related formin 2)
- CBS (cystathionine beta-synthase)
- RPS6KA2 (ribosomal protein S6 kinase A2)
- LRRC8D (leucine rich repeat containing 8 VRAC subunit D)
- HSPB8 (heat shock protein family B (small) member 8)
- TP53I3 (tumor protein p53 inducible protein 3)
- NEBL (nebulette)
- TTC39A (tetratricopeptide repeat domain 39A)
- BEX1 (brain expressed X-linked 1)
- ADGRG1 (adhesion G protein-coupled receptor G1)
- CEBPG (CCAAT enhancer binding protein gamma)
- GRB10 (growth factor receptor bound protein 10)
- PROM1 (prominin 1)
- GATA3 (GATA binding protein 3)
- CTH (cystathionine gamma-lyase)
- PRUNE2 (prune homolog 2 with BCH domain)
- ADIRF (adipogenesis regulatory factor)
- PCK2 (phosphoenolpyruvate carboxykinase 2, mitochondrial)
- CARS1 (cysteinyl-tRNA synthetase 1)
- ATF4 (activating transcription factor 4)
- ANGPTL2 (angiopoietin like 2)
- IDS (iduronate 2-sulfatase)
- GOT1 (glutamic-oxaloacetic transaminase 1)
- HMOX1 (heme oxygenase 1)
- ARHGEF2 (Rho/Rac guanine nucleotide exchange factor 2)
- PDGFC (platelet derived growth factor C)
- GSE1 (Gse1 coiled-coil protein)
- MUC1 (mucin 1, cell surface associated)
- CCNG2 (cyclin G2)
- GULP1 (GULP PTB domain containing engulfment adaptor 1)
- PPIB (peptidylprolyl isomerase B)
- FOLR1 (folate receptor alpha)
- WARS1 (tryptophanyl-tRNA synthetase 1)
- SPINT2 (serine peptidase inhibitor, Kunitz type 2)
- FTH1 (ferritin heavy chain 1)
- CTBS (chitobiase)
- THBS4 (thrombospondin 4)
- IFRD1 (interferon related developmental regulator 1)
- VAT1 (vesicle amine transport 1)
- GLUL (glutamate-ammonia ligase)
- SLC7A11 (solute carrier family 7 member 11)
- PEG3 (paternally expressed 3)
- ASNS (asparagine synthetase (glutamine-hydrolyzing))
- PSAT1 (phosphoserine aminotransferase 1)
- SLC3A2 (solute carrier family 3 member 2)
- STC2 (stanniocalcin 2)
- CCDC92 (coiled-coil domain containing 92)
- CCNI (cyclin I)
- SARS1 (seryl-tRNA synthetase 1)
- DSTN (destrin, actin depolymerizing factor)
- CHAC1 (ChaC glutathione specific gamma-glutamylcyclotransferase 1)

Decreased expression (128):
ALDH1A2 ASF1B ASPM ATAD2 BIRC5 BRCA1 CCL2 CCNA2 CCND1 CCND2 CCNF CD59 CDC25A CDC6 CDC7 CDCA3 CDCA4 CDH2 CDK1 CDK2 CENPF CENPN CENPU CHEK2 CXCL1
CXCL14 DDX11 DDX47 DHFR DLGAP5 DNMT1 DTL DUSP6 ECT2 EIF4A1 EZH2 FABP5 FABP7 FANCI FEN1 FGFR3 FOXM1 GINS1 GINS2 GMNN H4C3 HELLS HSPA2 IFI16 IGFBP3
IGFBP7 KIF18B KIF20A KMO KRT6B LDHB LEF1 LIG1 LUM LYPD1 MAD2L1 MCM10 MCM2 MCM3 MCM4 MCM5 MCM6 MED21 MELK MKI67 MREG MYC NASP NEMP1 NOP2
NPAS2 NUSAP1 ORC6 PBK PCLAF PCNA PDE4B PFKFB3 PKM PLAT POLE2 POLQ PRC1 PRKD3 PSPH RAD51AP1 RECQL RFC3 RFWD3 RGS2 RRM1 RRM2 RUBCNL SERPINE2 SGK1
SLCO4A1 SMC2 SMC4 SPARC SPRY2 STMN1 SUV39H1 TFRC TGFBI TGM2 TIAM1 TIMELESS TK1 TMEM158 TMEM97 TNC TOP2A TPI1 TSPAN13 TTK TYMS UGCG UNG USP7 VRK1
WNT5A YKT6 ZWINT
